Experiment: TP53 DEPLETION HUMAN GSE26262 CREEDSID GENE 478 DOWN
Species: Homo sapiens
Database: ChEA3 benchmark signatures
Content: genes that go down after a single transcription factor is knocked out, knocked down or overexpressed (GEO study)

Genes (254):
ABHD5, ACTR2, ACTR3B, ADAT1, ADGRG6, AFG3L2, AKAP12, ALDH1A3, ANP32E, AOX1, AP1AR, AP1M2, ARB2A, ARFIP1, ARHGAP11A, ATF1, ATP6V1B2, B4GALT6, BDH1, BRCA2, C2CD2, CACYBP, CASP4, CCNA1, CCNE2,
CDC50A, CDCA3, CDCA8, CDH4, CELF2, CENPA, CENPE, CENPF, CHEK1, CHUK, CNTRL, COA4, COCH, COPB2, CORO2A, CREBL2, CRISPLD2, CYP26B1, DAZAP2, DCLK1, DDX60, DENND5A, DENND5B, DEPDC1, DESI1,
DESI2, DLAT, DPY19L2P2, E2F5, ECM1, EDN1, EHBP1, EIF5B, EMC9, ENTPD7, EPB41L4B, ERLIN2, FABP5, FAM168A, FAM169A, FANCG, FBP1, FBXW11, FGD6, FPGT, FSTL1, G3BP1, GCAT, GCLM, GFRA1,
GGCT, GSTP1, GTPBP4, GTPBP8, HERC6, HEXB, HHAT, HHEX, HNRNPAB, HOOK1, HPRT1, HPSE, HSPA2, ICMT, IFI44, IFITM1, IFNGR1, IFT52, IGFBP3, IMPA2, INSIG2, IPO4, IPO5, ISG20, ISOC1,
KCNK1, KIF15, LAMB1, LAMC2, LAPTM5, LGMN, LIFR, LMAN2L, LMO2, LOXL1, LRIG1, LRRC8D, LYPD1, M6PR, MAD2L1, MAGT1, MAK16, MAOA, MAP3K7, MATN2, MCCC2, MEIS2, MELK, MINPP1, MIS18A,
MIS18BP1, MMD, MMP1, MPHOSPH9, MRPS16, MSRB1, MYCT1, MYO6, NAP1L3, NCAPH, NEIL3, NFS1, NMU, NUAK2, NUDT15, NUP93, OASL, ODC1, OTUD3, OXTR, PANX1, PAQR3, PBX3, PCDH7, PCYOX1,
PDE1C, PDLIM2, PEA15, PIGH, PIMREG, PLAAT1, PLAC1, PLCXD1, PNMA8A, POLB, POLR1F, POP5, PPIP5K2, PPP2R3A, PPT2, PRKAR2A, PROCR, PRRG1, PRSS12, PSAT1, PSMC1, PSTPIP2, PTBP3, PTS, PWP2,
RAB21, RASA2, RBM28, RGS20, RMI1, RNF139, RNPEP, RPIA, SACS, SAMHD1, SDC1, SEH1L, SEMA3A, SERPINE1, SERTAD2, SETD3, SETMAR, SLC12A8, SLC25A24, SLC26A2, SLC35F2, SLC39A14, SLC9A6, SNX10, SOAT1,
SP4, SPC25, SPDL1, SRPRB, SSX2IP, ST13, ST6GALNAC5, STARD7, STN1, STRN3, STX18, SUPT3H, SUSD5, SUV39H2, TBC1D31, TCTN3, TDRD3, TERF2, TIPIN, TMEM177, TMEM185B, TMEM231, TMEM50B, TNFAIP3, TNFRSF10D,
TNFRSF11A, TNIK, TNIP2, TNKS2, TNNT1, TP53, TPH1, TPM1, TTK, UBE2V1, UBXN4, UGCG, URB2, VCAN, WDR37, WDR43, WWC1, XK, ZFP69B, ZNF267, ZNF271P, ZNF45, ZNF468, ZNF492, ZNF551,
ZNF654, ZNF675, ZNF702P, ZNHIT6
